# GSE249544,GSE249637 6 V 2 TEMOZOLOMIDE HUMAN

Organism: Homo sapiens
Source: Enrichr library RummaGEO DrugPerturbations 2025
Set type: genes differentially expressed after treatment with a drug or compound
Resource: https://rummageo.com/

Up-regulated or higher (47):
- SRBD1 (S1 RNA binding domain 1)
- PKN2 (protein kinase N2)
- CTSV (cathepsin V)
- EFR3B (EFR3 homolog B)
- MAP3K10 (mitogen-activated protein kinase kinase kinase 10)
- SRD5A1 (steroid 5 alpha-reductase 1)
- CHKB (choline kinase beta)
- IL15RA (interleukin 15 receptor subunit alpha)
- POMT1 (protein O-mannosyltransferase 1)
- ZNF225 (zinc finger protein 225)
- CACNA1E (calcium voltage-gated channel subunit alpha1 E)
- METRN (meteorin, glial cell differentiation regulator)
- RDH10 (retinol dehydrogenase 10)
- PLXNA3 (plexin A3)
- PRTFDC1 (phosphoribosyl transferase domain containing 1)
- NPNT (nephronectin)
- CEP44 (centrosomal protein 44)
- USP53 (ubiquitin specific peptidase 53)
- ERVK3-1 (endogenous retrovirus group K3 member 1)
- TMEM141 (transmembrane protein 141)
- VIL1 (villin 1)
- ZNF611 (zinc finger protein 611)
- CACNB2 (calcium voltage-gated channel auxiliary subunit beta 2)
- CTNNA1 (catenin alpha 1)
- ANKRD65 (ankyrin repeat domain 65)
- RAB5A (RAB5A, member RAS oncogene family)
- NPY1R (neuropeptide Y receptor Y1)
- GALNT15 (polypeptide N-acetylgalactosaminyltransferase 15)
- CHRNA9 (cholinergic receptor nicotinic alpha 9 subunit)
- GATA3 (GATA binding protein 3)
- MAP2K2 (mitogen-activated protein kinase kinase 2)
- PRUNE2 (prune homolog 2 with BCH domain)
- PHEX (phosphate regulating endopeptidase X-linked)
- ZNF79 (zinc finger protein 79)
- PRKCQ (protein kinase C theta)
- CMTM6 (CKLF like MARVEL transmembrane domain containing 6)
- CPE (carboxypeptidase E)
- GMPPB (GDP-mannose pyrophosphorylase B)
- LPCAT1 (lysophosphatidylcholine acyltransferase 1)
- TMCO1 (transmembrane and coiled-coil domains 1)
- RMI1 (RecQ mediated genome instability 1)
- RRS1 (regulator of ribosome synthesis 1)
- MPP3 (MAGUK p55 scaffold protein 3)
- PLXDC2 (plexin domain containing 2)
- OLFML2A (olfactomedin like 2A)
- SMARCAL1 (SNF2 related chromatin remodeling annealing helicase 1)
- BRD9 (bromodomain containing 9)

Down-regulated or lower (318):
RDX, WASHC2C, SEC24C, SERPINH1, MSL1, MRPL42, GANAB, GAB2, HELLS, EIF4G2, MYO9B, BTAF1, MACROH2A2, KIF11, RAB1B, RRP12, LIN7C, KIFBP, SCRN1, TTC17, GAPDH, PALD1, ERCC6, HSD17B12, CALM2,
PLEC, SYT12, PHLDB1, PAFAH1B2, CKAP5, FXYD6-FXYD2, TIMM23, UBXN1, FAM168A, CHST3, ATN1, UBE2D1, NOC3L, PPRC1, DEPP1, EGFR, AMOTL1, BTRC, TBC1D12, PLCE1, VSTM4, HIF1AN, NPM3, MTA2, MUSK,
POGLUT3, MXI1, ENTPD1, SAMD8, SH2D3C, BRWD1, CCAR1, DNA2, LZTS2, DCTN4, RUFY2, FADS2, BMS1, CTTN, MAP4K4, CHCHD1, RHOBTB1, USP47, DNAJC9, SIPA1L2, TCTN3, SOX6, SUPV3L1, EIF4EBP2, SGMS1,
TM9SF3, PPA1, ATP5F1A, CHD4, FAM181B, DNMBP, CCDC6, SPON1, TLN1, PRXL2A, SESN3, MAPK8, NFIB, ATE1, ARL3, FKBP10, HERC4, BCAT1, CDK6, API5, SLC25A3, NRBF2, OGA, SPTBN2, THAP12,
LGR4, ZFTA, NDST2, DDX50, CDHR1, CAPRIN1, CAMK2G, MINPP1, KHDRBS1, POLR2G, POLR3A, CALHM2, EXOC6, JMJD1C, CCNY, NRP1, COX15, MPRIP, PCBD1, DCLRE1A, SFXN3, ADAM12, ARCN1, BAG3, P4HA1,
TNKS2, VDAC2, CSTF2T, CTNNA3, ARID5B, RAB6A, KAT6B, CELF1, TRPM3, CCSER2, CTSF, MICU1, SIK3, NAV2, CDK1, PARG, PRDX3, ECD, GSTO1, LRIF1, SHLD2, RBM4, ARHGEF12, PIK3R2, REEP3,
LDHA, NCOA4, ATL3, ASCC1, PDCD4, EXT2, PRCP, USP28, EIF3A, CSGALNACT2, STT3A, WDR11, MARCHF5, TRIM8, ADO, FAR1, MAML2, ANKIB1, FZD8, ARFGAP2, CACUL1, USP54, GRID1, SHOC2, PPIF,
SLC16A9, BORCS7, ATM, ATP2B1, ZNF32, SCD, PLAU, LCOR, CD82, ZMIZ1, ZNF518A, TFAM, TUBGCP2, CUL2, PGAM4, TRAF6, LDB2, FLNA, HECTD2, CCND2, TYSND1, AP3M1, TSPAN14, CREM, ZNF146,
ZNF25, OGDHL, DLG5, LDHB, PIK3C2A, ZWINT, CUEDC2, NKAPD1, TAC4, SLF2, MMS19, MCMBP, SF1, CADM1, COPB1, C2CD3, EEF1G, RPS24, HNRNPF, GHITM, AIFM2, TET1, DDX5, PPP3CB, PSD3,
LRRC20, TPR, DENND5A, FJX1, CISD1, SFTPA2, SATB2, SLIT3, GALNT10, CDK14, TMEM254, NHLRC2, PMP2, STAT3, DDX56, DLAT, ANXA11, DNAJB12, SAR1A, ABLIM1, SIRT1, STIP1, TEAD1, CUL5, IDE,
IPO7, SPTBN1, PPP1R3C, SEC23IP, CEP55, FAT3, NXF1, NUP98, TTC3, ZNF248, MCM7, TMEM123, VPS26A, RRM1, AMBRA1, LZTS1, DTNA, DNM1L, WAPL, RASSF4, TPI1, NOLC1, BMPR1A, RTN3, PGM2L1,
ZNF37A, PTMS, CEP57, HNRNPH3, MRPS16, PARD3, ATP5MK, ANXA7, ZCCHC24, ZSWIM8, ADD3, SREBF2, RPP30, GLS2, FLCN, VCL, SGPL1, ZNF33A, WASHC2A, NCAM1, ACTR1A, KANK1, AK1, FZD9, ALDH18A1,
NDUFB8, XPNPEP1, ACTR3, OAF, MACF1, PPME1, PDCD11, TMPO, ANAPC16, PPP1R14B, PTGES2, EIF3F, FAM149B1, DDIT4, ZDHHC6, CTNND1, INPP5F, NUMA1

Study: GSE249544, GSE249637
